Organism: Homo sapiens
Source: Enrichr library Sciplex Drug Perturbation Signatures 2025
Set type: genes differentially expressed after treatment with a drug or compound
Resource: https://jaspar.elixir.no/

Up-regulated or higher (499):
NR6A1, IRF2BP1, PLEC, CABIN1, TESC, CDK8, C1QBP, EFR3A, WAPL, CENPF, VMP1, ABLIM1, SH3PXD2B, TUBB4B, CALM1, EMC7, DYNC1H1, PSMB1, PLEKHA7, CMC2, SAPCD2, NOP2, LRP10, GFOD2, RPS19,
PGAP6, TUSC3, RNF217, QKI, UBB, TSPAN15, ENOSF1, PSMC4, BDNF, CMC1, CYP2S1, LSM12, OXNAD1, RPS7, YWHAE, ZNF526, RAB2A, AKR1C1, NFE2L2, UXS1, RPL36A, TMEM131, ATP1B1, PROC, ZNF367,
BLVRA, TMED8, DAG1, NRCAM, AHCYL1, AKR1B1, FTO, BRI3BP, PTBP2, ACOX1, AHNAK2, MPG, AOPEP, ADAM23, CRTAP, ANKRD12, SMYD4, KTN1, SRPK2, ATP6V0A1, VPS25, IDE, ABCC1, ABL1, PUS7,
LPIN1, CENPK, FBXO28, CEP128, PLEKHM1, STAT1, ARL15, EEF2, PPIB, CARS1, CAVIN1, CD81, CBX1, SMC3, TBL1XR1, EIF1, DNAJC22, SPTLC2, TBC1D16, FKBP5, FBN2, ALG8, GLRX3, NPTN, LARS1,
RAB3B, SPECC1, EMP2, ZFR, PTMS, OSBPL10, ATP2A2, SCYL2, BNIP2, HMGB1, PCCA, PPM1G, DTL, SMYD3, GULP1, MUSK, SLC38A1, NDUFB2, GPRC5A, MLLT10, FGD4, SLC26A11, GOT2, EIF4G3, SCAMP2,
OSGIN2, RPS12, CDV3, CAMKMT, KPNA1, TMTC2, ACTN4, RHOT1, XRCC6, RECK, CAMSAP2, RTCB, MLEC, ZDHHC9, DAPK1, CCAR1, TBXAS1, HAUS6, FNBP4, RSBN1L, PDIA3, WNT7B, ENO1, AFG2A, NCEH1,
OPHN1, CAPZA2, DENND4A, LRBA, WDHD1, TBC1D14, NF1, ADSS2, MTDH, ZC3H15, PLK1, TMSB10, CSNK2A2, S100A6, MRTFA, HNRNPR, CLPTM1, WWOX, SQLE, ERC2, PTPRJ, UGGT1, IQGAP2, MBD5, AKR1C2,
BSG, UBTD2, SMC6, FANCI, CXXC1, NUP160, INTS2, SUZ12, NUDT5, PYGB, RTN3, PHGDH, TCP1, DST, HSP90AA1, MPRIP, LRIF1, NOSTRIN, CLASP1, TXNDC12, KCNK5, ACTG1, APLP2, CHCHD6, HELLS,
INTS10, VPS26A, MBNL1, CLPX, GNAS, MINDY2, HMGCS1, EXOG, NCAPG2, ARL4C, SYNE2, PIGT, KCNAB2, MGST3, RRP1B, PRKDC, MZF1, YIF1A, IGF2BP1, RRBP1, COA7, ITPK1, YME1L1, MYCBP2, CDC16,
CLU, USP3, MCM7, ACSL3, ARB2A, SMG7, ZFP36L1, HACD3, ITGB1, NKAIN3, DPF2, GDF15, MSH6, LRSAM1, COBL, UBTF, CCND3, TPI1, COG7, SBNO1, ARPC2, RPL32, ANKLE2, PAWR, SEC24D,
MAST2, UQCC2, ASH1L, HSPH1, HSPA4, ILF3, AK1, ATRX, AHI1, ABHD12, ESYT1, EPHX1, DENND5A, ABCA1, DOT1L, GAB2, MAN1A2, FBXO34, CPNE4, ACER3, MRPS18B, PLOD1, IARS2, ENAH, NCOA3,
FAM168A, GANAB, MVP, KRT7, EDF1, SLC35F5, APEX1, ARF3, NDUFAF6, ANKRD11, RNASEK, EIF4G1, PRPSAP2, TM4SF1, TNPO2, CYP4F3, PDE4B, VTI1A, SFXN1, FAM114A1, RAPH1, KDELR1, MUC13, ZNRF3, GRB2,
INTS8, RAP1GDS1, REV1, TUBA1B, SYNRG, ELOVL5, UGDH, CYRIB, MAP3K5, NRIP1, ARHGAP42, TMSB4X, JMJD8, DCLK2, CDC27, DDAH1, RBBP6, GCLM, TBC1D8, SYNGR2, CCT2, PLOD3, PFN1, SLC16A1, ADAR,
TAX1BP1, CHKA, ERRFI1, MRPL30, CDK12, HECW1, ICMT, TGFBR3, CDC42BPA, RPS4X, PRPF8, FTL, HSPBP1, CAPZB, AAGAB, XRN1, CDYL, POLK, PLA2G4A, INAVA, LRP6, PSMD2, RHBDD3, DSTN, CDC37,
CCNY, UGGT2, NR2F2, TUBA1C, GPX2, EPRS1, GGT1, ZCCHC7, LMNB2, SCD, P4HB, VAMP2, RPL26, ALDH1A1, HMGA1, PSMD12, LYRM4, DDX24, SLC27A4, NPLOC4, PKM, TLN1, ERLEC1, RARS1, NEDD9,
NR2C1, WSB2, MARCHF6, ANXA2, STK38, SF3B2, SLC7A5, RBBP8, DDX51, BMPR1A, HMOX1, EIF3B, SLC38A10, ASF1B, IL6ST, NAE1, LPP, MYEOV, CALU, COP1, PTPN2, PRIM2, CNIH1, CD24, CD151,
ATP2B1, RALA, ATP8B1, PPP2R1B, DNAJC2, CEMIP, HNF1A, DFFA, ASPM, CTSD, IQGAP1, SLIT3, ACOT9, BTG1, RPRD2, EYA3, NAP1L1, MEGF8, AKR1C3, ZNF146, COX8A, EXOC6, SCAMP3, BLTP2, UBL4A,
PLCE1, HARS1, PTPRK, CTCF, PRKAR2A, RTN4, ITGA6, RPS24, SLC25A43, FTH1, RBFOX3, ANLN, JAK1, GAPDH, CALR, GPS2, NHS, UBE2R2, ST6GAL2, RLF, KRT8, POTEF, DTX2, GRAMD1B, ZFHX3,
KRT18, MAP2K2, TAPBP, ATG9A, FARP1, RAD23A, TANGO6, HSP90B1, TCF12, DPP8, KMT2C, FADS2, BASP1, RFWD3, AURKB, DNAJA2, AKR1B10, WAC, PPP2R2C, CEACAM6, PTGES3, TKT, SF1, CUX1, PPP1CA,
BCAS3, AKR1E2, ITGB5, LAMB3, RNF24, DIAPH1, WWC1, NUP205, UBE2H, BDP1, MSL2, TXNDC15, SPTBN1, R3HDM2, ATP6V1H, DDRGK1, ANP32A, PCYOX1, CARD8, SFXN4, ALDH3A1, TNPO1, MYO10, WDR72

Down-regulated or lower (500):
DHRS3, SVIL, SLC7A11, MECP2, PTK2, PDE4D, KYNU, AGO2, CHPT1, DLG1, LSM14A, GPD2, KLF6, SKIL, KLHDC10, THSD7A, ADAM17, DNAAF9, MICU1, TAF2, KIFC3, ITFG2, GK5, WDFY3, DNM1L,
SOCS6, MLXIP, PBX1, FBXL4, ARHGAP1, PCNX2, CA12, NRP1, RPS9, CTNNA1, ANAPC5, SERPINE1, BLTP3B, SCAPER, PARD3, UBR5, KDELR2, FARSA, SLC4A7, THEM4, HIP1, GNAQ, ERBIN, UBR3, TIMM23B,
SPG11, PIGL, TNS4, RPL38, TMEM87B, ECHDC1, NCOA1, DOCK9, ZCCHC8, PDE8B, HGSNAT, AGAP1, ANXA4, NFATC2IP, HACD1, PM20D1, CP, MCPH1, RALY, ZNF518A, TOMM20, LAMB1, HNRNPF, SLC9A2, ANKRD28,
OLA1, KPNA3, ZNF638, BIRC6, EIF3A, PTPRF, BMERB1, VCP, ABTB2, PLS1, PTGR1, HSPB1, UACA, INO80, KDM5A, TNS3, DENND5B, RAP1GAP2, SYNE1, ZNF292, VPS53, PDE3A, EPB41L1, PIR, CARNMT1,
PITPNA, EXOC7, TRERF1, RHOA, ITSN2, GTF3C3, DENND1A, EVA1C, EEF1D, COA1, GOLPH3, SH3RF1, KANK1, TRPC4AP, FNDC3A, FAM107B, IGFBP4, CENPB, HM13, SPIDR, LCLAT1, DCAKD, PPP3CC, PTBP3, PCDHB16,
NBEA, SCMH1, THOC2, WWP1, USP34, SMG1, RHOBTB1, GMDS, PRKCA, CTBP2, DNM1, METTL16, RBM6, HERC2, NFIA, SLC41A2, FCGBP, CCDC91, CARMIL1, COQ10B, LARP1, CHD9, USP37, SMG6, AMFR,
DCAF6, SEC23B, PLOD2, RREB1, ZZZ3, WDR20, SPNS1, ACLY, MAPKAP1, C2CD3, FRMD3, SH2D4A, DOCK1, CSGALNACT1, SSH2, MPHOSPH9, RPS6, TMEM245, ZMYM5, ZSWIM7, ZNF280D, PHKB, EFNA5, SHANK2, SDCCAG8,
PDZD8, MAP4K3, RBM26, UBE2Q2, ANKRD44, MYO1B, PLA2G12A, TACC1, DHX34, PRC1, ZBTB20, SIRT2, PDE8A, LPGAT1, LRRFIP2, APTX, RBBP7, SEPTIN6, RPL18, DTD1, EPS8, PPP1R21, DENND4C, KANSL3, IQCJ-SCHIP1,
KLHL23, SQSTM1, MAP3K2, INTS9, SLC23A1, GTF3C2, KIF2A, NRG1, LDLRAD3, CEP290, SRGAP1, ASXL2, SEMA3C, NUDCD3, UBE3C, SMAD2, SYNJ2BP, ZC3H18, NCOR2, CAMK2N1, VKORC1L1, CYP24A1, MROH1, FNDC3B, RPH3AL,
LARP4, EXT1, OGG1, KIAA1671, SLTM, TNRC6B, FYCO1, BRD4, NR3C1, PCNX4, PRKD2, CORIN, RBM33, AKAP12, SH3D19, C5, ST8SIA4, CNTN1, SPATS2, RPS27L, CNKSR3, WDR44, DYNC2I1, KANSL1, AGTPBP1,
PVR, TFPI, ARHGEF3, KLHL5, IFNAR2, KIAA0319, DNAJC5, JMJD1C, BAIAP2L1, ATXN3, GRAMD1A, MAML2, FILIP1, CD46, MED13L, PHLPP2, ATG7, UBAP1, FUS, PLCH1, TMPRSS4, STAMBP, PKN1, MED29, TGFBR2,
CMIP, UVRAG, TOP1, FAM177A1, MYO18A, PMM2, FAM120A, ARHGAP26, KLHL24, ACACA, FN1, RPL7A, MEIS3, BRD3, FNBP1, PAPPA, IP6K2, ERC1, MLH3, CPEB4, MIS18BP1, AKAP13, UEVLD, PNPT1, GSR,
FBXO17, PHF21A, SCARB1, CPLANE1, PLCB4, RAB10, PTPN12, ANKRD17, VEZT, CLIP1, SHQ1, CD63, CHD7, RILPL1, PDE7A, ARHGAP24, TP53, ATF6, BRD10, FAM13A, SMURF2, FOCAD, NQO1, CLIP4, HOOK3,
ROCK2, PATJ, RPTOR, MUC5AC, BBX, APPBP2, ASL, MED27, EHBP1, ZMYM2, LCORL, PLEKHH2, XIAP, PLAUR, ARHGEF28, ANTXR1, RANBP17, RNF34, KCTD1, RRAS2, MGAT5, SENP6, NTN4, MAP2K4, PSD3,
RPS16, ZFC3H1, PLD5, ATXN10, RAD51B, LAMP2, MAML3, RNF213, PARP4, TMEM65, RPS5, RHPN2, SLC22A23, CCDC88A, SPRED2, MDM2, SNAP25, SMC5, FOXP1, ITCH, RNF130, RPL27A, FOSL1, CNTNAP3B, RANGAP1,
EP400, RPL13A, ASAP2, RAB11FIP1, PPIP5K2, TM4SF4, RPS11, TTC28, KIAA1958, KIF13A, PPP3CA, YWHAQ, IGF2BP2, SPATA7, PUM2, CPLX2, EML4, UROS, SLC38A2, LTBP4, CAPNS1, RPL28, RNF145, MORF4L1, TACC2,
ACBD3, ABCC4, PTPRS, BBS4, ST3GAL1, SUPT16H, NUCB1, CEACAM19, PPARA, MCFD2, TTC39B, TFDP2, PMEPA1, PHC3, AGR2, PRKD1, RNASE3, HNRNPM, SLC25A21, PCMT1, XPNPEP3, MYO1E, POGZ, CACNA1D, SERINC5,
RPLP0, INPP4B, MSI2, CRADD, NUBPL, CAAP1, CACNA2D1, BMPR1B, NLN, AMBRA1, HEXB, NOP58, UBE2D3, UTY, DGUOK, FAM161A, CCDC125, NBEAL1, GPC6, ZRANB3, ZMYM4, TXNRD1, DEAF1, RUSC2, HNRNPLL,
TMEM263, USP48, TPD52, CAMK2D, TP63, SBF2, AKAP9, GABRB3, TCP11L1, PRKCI, SPG7, QRICH1, WIPF1, JPT1, MAVS, MAPK1IP1L, DDX46, RPL8, PPM1B, TCF7L2, ZDHHC17, SERBP1, MAP3K20, FBXW7, ARID2,
SIPA1L3, PLCXD3, IMMP2L, MTUS1, DLG5, FBXL20, STIM1, BCAR3, TTC17, AFF1, RAB6A, MMD, RBPMS, DBF4B, ABCC3, MCU, OXSR1, TARS1, GLIS3, IGSF11, SLC30A6, TJP1, ZSWIM6, TPX2, ATXN2

Gene set: A549 WP1066 100NM 24H
